CPC017 SKB 24H-resveratrol-10.0
Homo sapiens, Enrichr library LINCS L1000 Chem Pert

Set type: genes differentially expressed after treatment with a drug or compound
Resource: https://clue.io/

Up-regulated or higher (68):
NPY4R ARHGAP19 KCNK5 PLSCR2 RHOV EPHX2 IMPG1 BNC2 NUFIP1 SLC38A7 ULK2 NFKBIA AXIN1 PTMA TGM2 TAOK2 CAST TPI1 TCF12 ASXL2 CAND1 ODAD2 ARHGAP28 SLC17A2 FAM149B1
ARHGAP22 CAPZA2 ITIH4 CUL9 PRNP SNAP25 FOXJ3 KLK10 CACNA1I ARHGAP32 SNAPC3 LAX1 NOX4 MVB12B PTPN6 NEMP1 ZNF862 GCAT ATP8B2 ADCK2 IGF1R MPP3 KARS1 LDLR AZGP1P1
EIF5A HTR3A ZWILCH SLC29A1 ZKSCAN5 NR4A2 ESR1 PPP6R1 DNAI2 PPP2R5A MEAK7 BCKDHB IL1R1 RPAP1 GPRASP3 IER3 CACNA1F KLK8

Down-regulated or lower (115):
- SCP2 (sterol carrier protein 2)
- TCERG1 (transcription elongation regulator 1)
- ATXN10 (ataxin 10)
- BCR (BCR activator of RhoGEF and GTPase)
- CACYBP (calcyclin binding protein)
- CCKBR (cholecystokinin B receptor)
- DTL (denticleless E3 ubiquitin protein ligase adapter)
- CAP2 (cyclase associated actin cytoskeleton regulatory protein 2)
- ZNF79 (zinc finger protein 79)
- GPX1 (glutathione peroxidase 1)
- MRPS2 (mitochondrial ribosomal protein S2)
- ANGPT1 (angiopoietin 1)
- CPNE6 (copine 6)
- ZSCAN12 (zinc finger and SCAN domain containing 12)
- RNMT (RNA guanine-7 methyltransferase)
- PGRMC1 (progesterone receptor membrane component 1)
- FLJ42627 (uncharacterized LOC645644)
- CGREF1 (cell growth regulator with EF-hand domain 1)
- AOAH (acyloxyacyl hydrolase)
- CMPK1 (cytidine/uridine monophosphate kinase 1)
- ACAP1 (ArfGAP with coiled-coil, ankyrin repeat and PH domains 1)
- RBM6 (RNA binding motif protein 6)
- CACNB1 (calcium voltage-gated channel auxiliary subunit beta 1)
- CCP110 (centriolar coiled-coil protein 110)
- DAP (death associated protein)
- CDK2 (cyclin dependent kinase 2)
- GRN (granulin precursor)
- CCDC25 (coiled-coil domain containing 25)
- EIF5A2 (eukaryotic translation initiation factor 5A2)
- NPBWR2 (neuropeptides B and W receptor 2)
- NUP133 (nucleoporin 133)
- CD55 (CD55 molecule (Cromer blood group))
- SSBP2 (single stranded DNA binding protein 2)
- C2 (complement C2)
- DNAJC6 (DnaJ heat shock protein family (Hsp40) member C6)
- CPOX (coproporphyrinogen oxidase)
- B4GALT1 (beta-1,4-galactosyltransferase 1)
- FZD7 (frizzled class receptor 7)
- ALX3 (ALX homeobox 3)
- CENPM (centromere protein M)
- CMC2 (C-X9-C motif containing 2)
- CPS1 (carbamoyl-phosphate synthase 1)
- PMM2 (phosphomannomutase 2)
- CCR9 (C-C motif chemokine receptor 9)
- KPLCE (KPRP N-terminal and LCE C-terminal like protein)
- FAM131B (family with sequence similarity 131 member B)
- TMEM258 (transmembrane protein 258)
- PTK2B (protein tyrosine kinase 2 beta)
- PYGL (glycogen phosphorylase L)
- CD53 (CD53 molecule)
- CHRNG (cholinergic receptor nicotinic gamma subunit)
- HCG4 (HLA complex group 4)
- BZW1 (basic leucine zipper and W2 domains 1)
- GZMK (granzyme K)
- HMGCR (3-hydroxy-3-methylglutaryl-CoA reductase)
- CPNE3 (copine 3)
- MNAT1 (MNAT1 component of CDK activating kinase)
- BIRC2 (baculoviral IAP repeat containing 2)
- ZNF813 (zinc finger protein 813)
- PMP22 (peripheral myelin protein 22)
- MAPKBP1 (mitogen-activated protein kinase binding protein 1)
- ZNHIT6 (zinc finger HIT-type containing 6)
- KAT6A (lysine acetyltransferase 6A)
- RECK (reversion inducing cysteine rich protein with kazal motifs)
- ZYX (zyxin)
- CADM3 (cell adhesion molecule 3)
- COPS8 (COP9 signalosome subunit 8)
- CALM3 (calmodulin 3)
- CHD7 (chromodomain helicase DNA binding protein 7)
- ADCY2 (adenylate cyclase 2)
- ZNHIT2 (zinc finger HIT-type containing 2)
- NR0B2 (nuclear receptor subfamily 0 group B member 2)
- HGFAC (HGF activator)
- DDX28 (DEAD-box helicase 28)
- BRD4 (bromodomain containing 4)
- CDK13 (cyclin dependent kinase 13)
- EIF1AX (eukaryotic translation initiation factor 1A X-linked)
- BACE2 (beta-secretase 2)
- UBE2J1 (ubiquitin conjugating enzyme E2 J1)
- ZNF783 (zinc finger protein 783)
- CAPZB (capping actin protein of muscle Z-line subunit beta)
- LINC00588 (long independently transcribed non-coding RNA 588)
- AGBL5 (AGBL carboxypeptidase 5)
- ARRB2 (arrestin beta 2)
- ASGR2 (asialoglycoprotein receptor 2)
- CLTB (clathrin light chain B)
- WDR83OS (WD repeat domain 83 opposite strand)
- CERS4 (ceramide synthase 4)
- PLXND1 (plexin D1)
- AMIGO2 (adhesion molecule with Ig like domain 2)
- PLK1 (polo like kinase 1)
- ZMIZ1 (zinc finger MIZ-type containing 1)
- RBM15B (RNA binding motif protein 15B)
- DYRK2 (dual specificity tyrosine phosphorylation regulated kinase 2)
- CPS1-IT1 (CPS1 intronic transcript 1)
- RAE1 (ribonucleic acid export 1)
- DDX19A (DEAD-box helicase 19A)
- FGA (fibrinogen alpha chain)
- NKAPD1 (NKAP domain containing 1)
- CCDC81 (coiled-coil domain containing 81)
- ARPC4 (actin related protein 2/3 complex subunit 4)
- CD300A (CD300a molecule)
- COL5A3 (collagen type V alpha 3 chain)
- ACOX1 (acyl-CoA oxidase 1)
- ACOX3 (acyl-CoA oxidase 3, pristanoyl)
- BAMBI (BMP and activin membrane bound inhibitor)
- CD58 (CD58 molecule)
- APOC4 (apolipoprotein C4)
- ABCF3 (ATP binding cassette subfamily F member 3)
- NALF2 (NALCN channel auxiliary factor 2)
- HARS1 (histidyl-tRNA synthetase 1)
- NR0B1 (nuclear receptor subfamily 0 group B member 1)
- LOC220594
- FNDC3A (fibronectin type III domain containing 3A)
- CRYZ (crystallin zeta)
